Organism: Mus musculus
Source: Enrichr library Gene Perturbations from GEO
Set type: genes differentially expressed after knockdown, knockout, mutation or overexpression of the named gene
Resource: http://www.ncbi.nlm.nih.gov/geo/

Up-regulated or higher (208):
Ccl8, Ndst1, Nfib, Ddr2, Rps3a1, Id1, Mapt, Aldh1a1, Lyz2, Wfdc2, Cemip2, Nrp2, Fcgbp, Pltp, Rpl6, Gsk3b, Rhoj, Acot7, Morf4l1-ps1, Hipk2, Flt1, Gng11, Bgn, Gm12481, Nisch,
Uba52, Pakap, Ubl3, Cxcl14, Serpinh1, Kank2, Clca1, Inmt, Actg1, Snrpn, Notch1, Col6a2, Defa-rs10, Nrp1, Ubb-ps, Esam, Fth1, Sparc, Inpp5j, Alkbh5, Rtl8a, Rere, Acer2, Pisd-ps3, Bcl9l,
Cldn18, Sprr2a1, Akap12, Col3a1, Plpp3, Gm4076, Tuba1a, 2700079J08Rik, Alas1, Tns1, Palld, Thbd, BC094435, Atp8a1, Pabpn1, Nfix, Hsp90b1, Malat1, Crim1, Dynlt1a, Tmem119, Trim17, Bsg, Nsdhl, Cat,
Kmt2d, Scd2, Ptprf, Ccnd2, Npnt, Cyp2f2, Podxl, Sftpb, Cxcl15, Plekha2, Gsto1, Sod3, Sftpc, Tpt1, Gm6788, Wnk1, Selenop, Ctnnb1, Pura, Tcl1b3, Actb, Mela, LOC100503721, Lce1i, Sec31a,
Muc5b, Col6a3, Slc2a8, Mxra8, Irx5, Xist, Npc2, Tma7, Pcolce, H2-T3, Igfbp2, Chil4, Ppib, Plvap, Tspan13, Pisd, Nfic, Paqr7, Tff1, Card10, Kdr, Cxcl12, Resf1, Klf13, Tmem205,
LOC100503055, Postn, Ndufb11, Ptprb, Gpx3, Septin4, Pcolce2, Tuba1b, Kmt2c, Retnla, Mmp2, Sptan1, Mgll, Clec3b, Anxa5, Fmo2, Plxdc2, Rpl4, Lgals1, Col1a1, Col6a1, Amotl2, Mgp, Hgs, Purb,
Zbtb20, Limch1, Sptbn1, Hsd11b1, Ftl2-ps, Enpep, Col1a2, Stard4, Tmsb4x, Pmp22, Napsa, Aldh1a7, Prelp, Chil3, Sprr2a2, Snx17, Cav1, Rnf167, Scgb1a1, Ddx6, Neat1, Mid1ip1, Cst3, Hc, Sox18,
Rpl39, Emp2, Efnb2, Tcf21, Arhgef18, Tnrc6b, Gsn, Fxyd1, Lrp6, Itga8, Icam2, Morf4l1, Erdr1x, Higd1c, Scgb3a2, Rps5, Rasal2, Crtap, Arglu1, Adamts10, Methig1, Ybx1, Nrep, Mfap4, Rpl21,
Alcam, Rps6-ps4, Cdc42ep1, Cavin2, Ccn5, Loxl1, Itih4, Lpcat1

Down-regulated or lower (392):
1200015M12Rik Abca8a Abhd17c Acox1 Actc1 Actr2 Actr3 Adipoq Adipor2 Ager Alg5 Alox5ap Anp32b Anxa1 Anxa3 Arf1 Arl1 Arpc1b Arpc4 Arpc5 Atox1 Atp1b1 Atp1b3 Atp2a2 Atp5f1b
Atp5mc3 Atp5pb Atp5pf Atp6v0c AW112010 Bnip3 Bpifa1 Btg1 C1qa C1qb C1qc C3 C4b Ca3 Calm2 Capza2 Casp2 Ccl5 Ccl6 Cct2 Cd24a Cd52 Cd53 Cd74 Cd79a
Cd9 Cdc50b Cfd Cfl1 Cggbp1 Chchd2 Chchd2l2 Chi3l1 Chia1 Chmp1a Cirbp Cldn3 Cldn5 Cldn7 Clic1 Cndp2 Copa Coro1a Cox5a Cox6b1 Cox7a2l Coxfa4 Csf1r Csnk2b Csrp1
Ctnnd1 Ctsb Ctsc Ctsh Cxcl13 Cyb5a Cyb5r3 Cyba Cyfip1 Cyp2a5 Cyp2b10 Cyp2e1 Cyrib Cytip Dazap2 Dcaf11 Dcn Dcxr Ddit4 Dstn Dusp1 Dusp6 E430024C06RIK Ear12 Echs1
Efhd2 Eif3k Eif4g3 Eif4h Eif5 Eif5a Elof1 Elovl5 Eno1b Epcam Ero1a Errfi1 Etfa Ezr F2r F3 Fabp4 Fabp5 Fasn Fcer1g Fkbp5 Flna Fos Foxj1 Fpr2
Gabarap Gabarapl1 Gabarapl2 Gapdh Glud1 Gm10269 Gm12191 Gm13363 Gm16374 GM19420 Gm2a Gm3579 GM3601 Gm8225 Gorasp2 Gpc3 Gpcpd1 Gpx1 Grn Gsr H1f2 H2-D1 H2-Eb1 H2-K1 H2-L
H2-Q6 H2-Q7 H3f3a H3f3b Hba-a2 Hbb-b1 Hck Hdgf Hectd1 Hexa Hint1 Hmga1b Hnrnpd Hnrnpdl Hnrnpf Hnrnph1 Hnrnpl Hnrnpul1 Hp1bp3 Hpcal1 Hprt1 Hsd17b11 Hspa5 Ifi30 Ifitm1
Ifitm2 Ifngr1 Igh-VJ558 Ighm Igkj1 Igkv15-103 Igkv8-30 Iglv1 Il2rg Inpp5b Iscu Itgb2 Bri3 Ivns1abp Jchain Jtb Kctd10 Klhl5 Krt7 Krt8 Lamp2 Laptm5 Lbr Lcn2 Lgals3
Limd2 Lmo2 Lox Lpl Lrg1 Lrp10 Lsp1 Lst1 Ly6a Ly6c1 Ly86 Lyve1 Lyz1 Magoh Man2a1 Mapkapk2 Mdfic Mpeg1 Msn Msrb1 Mt1 Mt2 Psap Mycbp2 Myh6
Myl7 Mylip Myo18a Myo1g Myzap Nadk Ndufa1 Ndufa6 Ndufb6 Ndufs3 Nherf1 Npm1 Nppa Nptn Nr4a1 Nupr1 Oat Oaz1 Oga P4hb Pabpc1 Parl Pcbp1 Pdcd4 Pdk4
Pecam1 Per1 Perp Pfn1 Pglyrp1 Phf1 Picalm Pigr Plac8 Plek Plpp1 Pnpla2 Ppia Ppm1g Ppp1r18 Ppp2r5a Prdx5 Prdx6 Prkaca Prkcd Prr13 Psma2 Psma4 Psmb7 Psmb8
Ptms Ptprc Qrich1 Rabac1 Rac1 Rac2 Rack1 Ramp1 Rap1b Rbbp7 Rbm3 Rbm7 Rhoa Rmnd5a Rnase4 Rnaset2a Zfp36 Rnf149 Rnf181 Rnh1 Rpl10a Rpl11 Rpl12 Rpl15 Rpl22l1
Rpl27a Rpl28 Rpl31-ps12 Rpl34 Rpl37rt Rpl38 Rpl7 Rpl7a Rpl8 Rplp1 Rplp2 Rps10 Rps15a Rps18-ps6 Rps23 Rps25 Rps26 Rps27l Rps28 Rps7 Rragc S100a6 S100a9 Saraf Sash1
Cd36 Scgb3a1 Scnn1a Sdc4 Sdcbp Sdhd Sec61g Selenbp1 Selenof Serp1 Setd3 Sgk1 Sh3bgrl3 Skp1 Slc10a6 Slc12a2 Slc1a5 Slc25a3 Slc25a5 Slc39a8 Slc44a2 Slpi Smdt1 Snhg8 Snx3
Socs2 Sod1 Xdh Sparcl1 Srgn Srsf5 Ssr3 Stard7 Stk10 Stk17b Stk38 Stt3b Sucla2 Sypl1 Tcap Tgtp1 Tinagl1 Tmbim1 Tmbim6 Tmem131 Tmem176a Tmem243 Tnni3 Tnnt2 Lcp1
Tpm4 Triobp Tspan14 Tusc3 Txn1 Txnip Tyrobp Ube2d3 Ugt1a10 Uqcrb Uqcrfs1 Vamp8 Vcp Vwf Ywhah Ywhaz Zfand6

Gene list: Myd88 Deficiency mouse GSE6688 sample 679
Study: GSE6688
